Gene list: GPR151 knockdown 96h A549
Species: Homo sapiens
Database: Enrichr library L1000 Kinase and GPCR Perturbations
Set type: genes differentially expressed after knockdown, knockout, mutation or overexpression of the named gene
Resource: https://clue.io/

Up-regulated or higher (300):
ACKR5, ADAM18, ADAMTS20, ADARB2, ADCY9, AIM2, AKAP17A, AKAP3, ALDOC, ANAPC2, ANXA10, AOC4P, APIP, ARHGEF15, ASB4, ASMT, ASMTL-AS1, BAG6, BCL2L2, BCO1, BET1, BET1L, BLZF1, BNIP1, BTF3,
BTK, BTRC, C1orf54, C5AR2, CAMK1G, CAMTA2, CCT8, CD22, CDADC1, CDC25C, CDH4, CDH7, CDKL1, CDV3, CENPO, CEP152, CHAT, CHML, CIITA, CLOCK, CNKSR2, CNOT2, CNOT4, COLEC10, CRYBB1,
CST2, CTC1, DKFZP547G183, DLGAP2, DMPK, DOC2A, DRD1, DRD4, DRICH1, DTNA, DUX4L8, DYNC2I1, ELF3, EML2, ERC2-IT1, ESRRB, ETV2, FAM117A, FAM168B, FAM224A, FGF2, FGF22, FLJ11292, FLJ20712, FOLR3,
FOS, FOXB1, FOXP3, FRMPD4, FSTL4, FYN, FZD8, GABRA2, GABRA6, GAD2, GALR1, GAPDH, GEMIN8, GFI1, GFRA1, GINS3, GJA9, GJB5, GNAO1, GOLGA6A, GPR6, GPR75, GPR85, GPX5, GRIA3,
GRIK3, GRM7, GYG2, H1-5, H2AC15, H2BC3, H3C6, H4C1, H4C13, HDC, HEXA-AS1, HNRNPC, HOXA11, HOXA6, HOXB8, HOXD13, HRH4, HTR7, HYI, IDUA, IFNA7, IL17B, INTS1, INTS11, IRF2BP1,
KIAA0319, KIF18A, KLHL29, KRT12, LAMA1, LCOR, LDB2, LIM2, LOC100130331, LOC100294145, LOC441601, LY6G6E, MAG, MAML3, MAP1S, MAPK11, MATN1, MAX, MCAT, MED25, MLNR, MMACHC, MOGAT2, MSH4, MTF2,
MTNR1B, MTRF1L, MYF5, MYH1, MYO15A, MYO1F, NAP1L2, NCKAP1, NDST4, NDUFA5, NDUFAF7, NHERF4, NME8, NPY2R, NPY4R, NRSN2, NSUN7, NUDT13, OR2H2, OR3A1, OR6A2, OR7C1, P2RY4, PCBP3, PCDH11Y,
PDE12, PEX16, PEX5L, PIK3C3, PLA2G2E, PLIN2, PNMT, PNO1, POM121, PPEF2, PPY2P, PRDM10, PRKACB, PRKD1, PRMT8, PRR3, PRY, PSG11, PSG6, PSMB7, PSPH, QTGAL, RAB33A, RAP1B, RAP1GAP,
RBM12B-AS1, RBM26, RCAN1, REN, RGP1, RGR, RGS5, RHPN1-AS1, RIBC2, RIT2, RMC1, RPA4, RPL13, RPL24, RPL3, RPL35A, RPL7A, RPS10, RPS15, RPS2P45, RPS3A, RPS6, RPS8, RPUSD2, RXFP3,
S1PR5, SCIN, SEC14L4, SEMA6A, SGTA, SH3BGR, SLC22A13, SLC25A30, SLC2A4, SLC31A1, SLC52A1, SLC6A16, SLC6A9, SMCP, SOX1, SOX17, SPACA1, SPAG11A, SRP19, SSUH2, STRN, STYK1, SYN3, TAF7, TAPT1,
TAS2R14, TBCA, TBX6, TEFM, TEX15, TGFB2, THNSL1, THOC5, TLE2, TMEM151B, TMEM161A, TMEM177, TNNI3K, TONSL, TPM4, TREH, TRIB3, TRIM33, TRPC7, TRPM4, TUBG2, TXNIP, TXNL4B, UBQLN4, UNC13A,
UPF1, URI1, USB1, USP29, UST, VHL, VN1R1, VSX1, WDR45B, WRNIP1, WSCD2, XCR1, YIPF4, ZBED4, ZC3H7B, ZFYVE9, ZNF221, ZNF287, ZNF362, ZNF471, ZNF493, ZNF500, ZNF551, ZNF787, ZXDB

Down-regulated or lower (300):
GSTM2, NET1, ZFPL1, TIMCC, PLCB2, FEZ2, ABCC6, PACS2, RABGGTA, BAIAP2, ETV6, FAM168A, RECQL5, F12, MOSPD3, ST7L, EXOC6B, NOL9, CTDP1, NFX1, AFG2B, WDR44, STYXL1, C1orf159, DDAH2,
UNC13B, EBP, MAPKAPK3, LRRC19, CENPE, DPF2, CLDN15, NCOR2, LSM12, NFATC2IP, C2orf72, TRAFD1, MS4A5, ARFRP1, MANBA, DNASE1L1, POGLUT1, SUZ12, SEC24C, TRAK2, CYREN, MMS19, KLF5, SLC9A7, SPRING1,
NUP42, UCN, ZNF813, BIRC5, CTSL, NDUFA2, GBA1LP, SLC17A5, FBXL2, ADM, ZNF142, OSBPL10, TRIM14, PRKAR2A, ANTXR1, CDHR2, APTX, COL7A1, GRAMD4, SCNN1G, DVL3, MEX3D, ASTE1, C3orf36, LFNG,
S100A13, CCL13, SLC5A5, OR12D2, WFS1, TOP3A, NUP107, HK1, IQCE, DCAF11, ALKBH4, SLC35D2, BDH2, DLEC1, EXOC1, CPS1-IT1, TBC1D13, CRTC1, PIM1, TMEM41B, GNAS, TRAPPC14, BAD, LILRB3, BTC,
EIF5B, ACOX3, MAP2K6, TRIM62, RPS6KB2, VPS33A, SHARPIN, EDN2, PRSS21, TGFBRAP1, PNMA2, SCARA3, CCR10, ANKMY1, CELSR3, CEPT1, KIAA0040, CNGB3, FEN1, FANCC, ELN, SMURF1, TACC1, TROAP, PEX10,
IGFBP7, ZNF764, TRIM48, SPAST, GSTM1, H2AC11, DUX1, TTBK2, MMD, COX16, SH3TC1, CDCP1, PARP4, INAVA, SLC35F5, ZBTB14, RSF1, LIMK2, UROD, RCE1, SPIB, CSNK1G1, G6PD, RABIF, TNK2,
MPHOSPH10, HIPK1, B3GNT1, ANKRD26, BBLN, KLHL28, WDR55, DNAJC9, DIP2A, SAGE1, POLR2J2, PSMB6, TTLL3, PCYOX1, CACNA1S, ARAF, ABI2, DYRK1B, CAT, PDE11A, SLC2A1, MST1L, ATP1A3, ZNF672, SLC35E3,
CFAP70, FGF18, DNASE1L2, SLC37A4, PPP1R2, DCTN4, STAT2, SFRP5, FAM66D, ARMC8, CYP20A1, SPHK1, UBOX5, GABRG2, UBE4A, RHOD, PPP1R3A, CDC25A, H2AC14, C1orf50, CYTH1, CLASP2, TMEM185B, TRDMT1, CYP3A43,
TWF2, TIMM22, KDM4D, MUS81, LMO1, IHH, SH3BP1, MAPRE3, NOX5, THAP10, MAP4K2, STAMBPL1, PXMP4, TP53AIP1, DUS1L, SOX4, CUZD1, NIPSNAP1, PRKD2, ALKBH1, ZNF506, PORCN, SCAMP1, LOC254896, PFKM,
SLC35C1, TAS2R7, CD37, KCNK10, KIAA0930, KRAS, SLC25A44, GLI1, NDRG3, ACSF2, OSM, INTS14, PLCG1, ZDHHC6, RNASE1, MARCKSL1, SPOUT1, SASH3, ARMC6, MKS1, RNF115, NAP1L4, NT5DC2, PKP3, TMEM127,
UCP2, PIK3CD, RFC5, EDAR, TM9SF4, EIF4G2, CASP6, SPSB3, ZNF107, METTL2B, BMP1, EXTL3, BSG, ENG, STOML2, PPP2R5A, KPNA3, ITSN2, DRC11, GABRA3, DDX41, PNLIPRP2, TCTN3, NUP133, SIPA1L3,
BORCS8, GON4L, SHANK2, CIC, PLAUR, CHST3, SSX3, GRIK5, SLC67A2, ZDHHC3, TNFAIP1, RAC3, SMG6, CRIP2, SNX4, ROS1, IKZF4, LEPROTL1, NPEPL1, TEX261, DZIP3, BBS1, LEF1, GOSR2, SYNC
